Organism: Homo sapiens
Source: Harmonizome dataset DeepCoverMOA Drug Mechanisms of Action
Set type: drug perturbation
Association: gene-small molecule associations by differential expression of gene following small molecule perturbation
Measurement: protein expression by mass spectrometry

High expression (100):
GREB1, CCDC112, USH2A, WDR20, EPB41L1, CSRNP1, MSANTD3, B2M, FGA, AAMDC, DNAH14, GALNT5, GLI4, DUSP7, NPHP3, KMT2B, PTPN21, MYO3A, ZNF669, SPCS1, NAF1, GPRC5B, FDFT1, ZNF672, ATP8B3,
PPAT, PPP1R26, PRPS1, NFYA, GATA2, NR1D2, SYN2, RAD1, SLC3A2, ANKRD39, LENG9, PPP2R1A, NTSR1, RNF6, ERCC6, PPP3CB, MRFAP1, ANAPC11, FBXL15, SLC25A26, SYDE1, RBM20, PAFAH1B2, QDPR, SEC61A1,
MT-ATP6, MARVELD3, XBP1, WTIP, ZNF175, ARFGEF1, CNTLN, BAIAP2, FLCN, ZNF205, LSR, MANEA, MID1IP1, ZSCAN32, NEIL1, LRRC45, SYTL3, ASB3, RBM4B, XDH, PAQR7, ADISSP, FKBP1A, PIAS3, PSPH,
ELAVL1, MEMO1, RNF2, REX1BD, TGOLN2, COPS6, MRPS23, LRRC58, FKBP4, CNN3, H2BC18, RPS26P11, ASPSCR1, FAM117A, NOP10, PALB2, HNRNPA2B1, TCERG1, EIF4A3, SAYSD1, ELOC, SPATA2, NOC4L, CYB5B, SLC35A4

Low expression (99):
POF1B, PIP, AZGP1, USP27X, METTL6, NFYB, DYNC2LI1, MCFD2, ELL3, KMT2C, ZNF564, CEP104, TM2D3, HYCC2, SUPT7L, HIVEP1, P3H2, DERPC, GRHL1, WSB1, STARD4, ADAM22, CACNA2D2, SLC44A2, ZNF397,
FGF19, PLPP6, AKIRIN2, POLR1H, HYKK, DNAJB2, CLGN, CR2, EFCAB7, ABRACL, ZNF771, NEBL, SHFL, YAF2, MAN2C1, CLIC6, TRIML2, ITFG1, FUT1, RNF167, ZRSR2, C18orf32, PLEK, MBP, MT1X,
SLC37A1, GPANK1, MEGF8, RMI2, KPNA5, CLASP2, PEG10, LTBR, SFR1, SLC71A2, TMEM135, ZNF805, GNPTG, PBLD, NQO1, NDUFS5, DYNC2I1, GPATCH3, FZD7, VPS37A, TBC1D32, BCORL1, ATXN1L, SPCS3, MERTK,
R3HDM4, ZFP37, MT1L, CYP24A1, GSTO2, ZNF611, NPDC1, MSRB2, COL14A1, BTG3, TANK, EPB41L5, WDR19, RASSF3, ZNF808, ZHX3, GRN, CEP72, COMTD1, ANKRD16, FSTL1, CYP4V2, DIABLO, IFI30

Gene set: Seratrodast
Link: https://pubchem.ncbi.nlm.nih.gov/compound/2449
